# Nrl Deficiency mouse GSE8972 sample 658

Organism: Mus musculus
Source: Enrichr library Gene Perturbations from GEO
Set type: genes differentially expressed after knockdown, knockout, mutation or overexpression of the named gene
Resource: http://www.ncbi.nlm.nih.gov/geo/

Up-regulated or higher (311):
Tmem160, App, Polr1h, Dbp, Psmc2, Tmsb10, Srsf2, Sec13, Gnas, Fkbp4, Med27, Ran, Dnajc5, Wwc1, Cops6, Clic4, Cox6a1, Jam3, Hmgb1, Surf4, Cp, Tia1, Lman1, Eif4a2, Amy1,
Tmem223, Eif3c, St13, Pacsin1, Ndn, Eif3l, Grina, Sez6, Fabp7, Atp6v0c, Adrb1, Cox7c, Myl12a, Acly, Apbb1, Crym, Cyfip2, Nfkb1, Clcn3, Copz1, Snrpb, Eef1a1, En2, Gdi1, Uhmk1,
Yipf4, Cog6, Gem, Ube2v1, Apoe, Mylk, Smim14, Cd63, Cd9, Socs3, Mef2d, Vps28, Clu, Gabarap, Camk2b, Tuba1a, Ptpn13, Tspan9, Tob1, Mgst3, Ppia, Bcat1, Cmtr1, Gngt2, Park7,
Trappc2l, Pcdha2, Atp6v0d1, Rev3l, Grcc10, Coa3, Ptgds, Laptm4b, Rabac1, Sirt2, Dad1, Dnajb2, Dbi, Hr, Sqstm1, Otud7b, S100a6, Tulp1, Ptov1, Tsc22d4, Hspa5, Hopx, Prkacb, Rtn4, Rplp1,
C4a, Clca1, Gzmm, Stat3, Dctn1, Elob, Ackr1, Ca2, Asns, Hsd17b12, Pcbp4, Polr2g, Nab1, Trio, Top1, Pbx3, St3gal5, Gpr162, Sall3, H2-Q7, Gabarapl1, Ralbp1, Rnasek, Ckb, H3f3b,
Sec61b, Guk1, Ndufa9, Bsg, Tmem205, Yif1a, Atg16l1, Ubb, Ctsd, Ptprn, Ywhaz, Ndufa7, Tuba1c, Cdk2ap2, Sgce, Btg2, Cltb, Tmsb4x, Hsp90b1, Atxn7l3b, Hsp90ab1, Atp6v1e1, Rxrg, Shroom3, Adcy2,
Oaz1-ps, Suclg1, Atp6v1g1, Tuba1b, Rbfox2, Prdm1, Mfge8, BC094435, Cnn3, Doc2b, Sptssa, Pygm, Pnp, Snap25, Brk1, D430019H16Rik, Cckbr, Cuedc1, Vps53, H2ac6, Kif22, Maged1, Eif3b, Lgalsl, Tef,
Arl6, Ddit3, Tmem176b, Elovl2, Higd2a, 4833439L19Rik, Gnat2, Fkbp2, Nrcam, Anapc2, Lta4h, Sncb, Ogt, Nrep, Olfm1, Tle3, Gnai2, Atp6v1b2, Chst2, Prnp, Sar1b, Acbd6, Wdr6, Gm4983, Tpp1,
Cnga3, Rbp1, Rtn1, Acaa2, Myl12b, Pdpn, Calm1, Guca1a, Chd7, Hspa8, Fkbp9, Alad, St3gal3, Mt1, Opn1sw, Nisch, Pdha1, Eif1, Gps1, Txndc5, Gnb3, Ube2r2, Wdr13, Htra1, Actb,
Tcta, Ece1, Jund, Gm3724, Map6, Scg3, Pcbp1, Pde6d, Inppl1, Ctbp2, Syt1, Gstm5, Serinc3, Casp7, Smpd1, Zdhhc14, Itm2b, LOC674800, Cebpd, Atp1b2, Nudt3, Gnb2, Sgta, Nucb1, Laptm4a,
Rax, Opn1mw, Hsph1, Clpb, Cdk2ap1, Stam, Ndfip1, C1qtnf12, Arhgdib, Spop, Tmed4, Zfand5, Gtf2i, Flot1, Rpl10, Rab18, Nrip1, Dynll2, H2-D1, Kdelr1, Gm10845, Mfng, Zfp706, Elovl5, Selenot,
Dlg4, B3gat3, Mt2, H1f2, Tubb5, Tmem230, Fxyd1, Atp6v0b, Cox7a2, Trim28, Fam107b, Ptms, Dolpp1, Abcb4, Zdhhc16, Rpl41, Ifitm10, Glo1, Myt1, Atp5pf, Socs5, Cpe, Aamp, Serpina3n, Hba-a1,
Fth1, G6pc3, Adprh, Cltc, Eno2, Impdh1, Stxbp1, Mrfap1, Rnd2, Chgb, Clmb

Down-regulated or lower (289):
1810009A15Rik, Abca4, Abcd3, Abhd14a, Ablim1, Actg1, Actr3, Acvr2b, Adipor1, Agpat3, Ahcyl1, AI503316, Aldoa, Aldoc, Alpl, Amd2, Ankrd33b, Anp32a, Ap2a2, Ap2m1, Ap4s1, Aqp1, Arl2bp, Arl3, Atad2b,
Atp5mj, Atp6v0e2, B4galt1, Basp1, Bbs9, Bmal1, Bzw2, Cacna2d3, Cacnb2, Cadm1, Camsap1, Ccl27b, Ccn4, Ccna2, Ccndbp1, Cct4, Cdan1, Cdr2, Chchd10, Cirbp, Cited2, Clk1, Cnga1, Cnot1, Copa,
Cox6c, Crlf3, Crx, Cryaa, Cryba1, Crybb2, Crygc, Cryge, Crygs, Csde1, Cst3, Ctsf, Cul3, Cyth2, Dctn5, Ddit4, Ddx6, Dhrs7, Dlg1, Dnaaf10, Dnm1, Dock9, Drd4, Dusp1, Dync1h1,
Rho, Eef2, Egln1, Eif3g, Eno1b, Entpd4, Epn1, Ero1a, Fam120a, Fam3c, Fhod3, Flcn, Fryl, Fscn1, Ftl1-ps2, Rufy3, Gad1, Gadd45a, Galnt10, Gapdh, Gas5, Gas6, Glrx3, Gm11353, Gm15772,
GM19286, Gm6570, Gnat1, Gnaz, Gnb1, Gnb5, Gng3, Gpam, Gpi1, Gsk3a, Gtf2f2, Gtpbp2, Gucd1, H2ax, H2bc4, H3f3a, Hcls1, Hcn1, Hgs, Hif1a, Hk2, Hmgn1, Hnrnpm, Hpcal1, Hspa1a,
Hspa1b, Ier3, Itm2c, Jmjd6, Kansl2, Kcnb1, Kdm3a, Kpna2, Lancl1, Nrl, Ldha, Llgl2, Lmo1, Lpgat1, Lrpprc, Macf1, Macir, Mapre3, Mapt, Mast2, Mbnl1, Mef2c, Meg3, Mif4gd, Mir686,
Mt3, Mta2, Ndrg1, Ndrg3, Ndufs2, Nop53, Nt5e, Pcbp2, Pcsk1n, Pdc, Pde6a, Pde6b, Pde6g, Pdia5, Pfkl, Pfkp, Pgam1, Pgk1, Pgm2, Phc2, Pip4k2c, Pisd, Pitpnm1, Pkm, Pla2g12a,
Pla2g7, Pla2r1, Plk3, Pmm1, Polr2a, Polr2k, Ppa1, Ppp2r2b, Ppp2r5c, Ppp3cc, Ppp3r1, Prkab1, Prom1, Prp2, Prph2, Psmc6, Ptp4a2, Ptp4a3, Ptpru, Pum2, Rab28, Rack1, Ramp3, Rcan3, Rcvrn,
Rdh11, Reep6, Rgs8, Rmdn3, Rnf10, Sag, Rom1, Rpl10a, Rpl13, Rpl21, Rpl22l1, Rpl23a, Rpl27a, Rpl28, Rpl34, Rpl36, Rpl5, Rpl6, Rpl7, Rpl7a, Rpl8, Rps11, Rps15a, Rps16-ps2, Rps18-ps6,
Rps19, Rps2, Rps23, Rps24, Rps26, Rps27a, Rps27rt, Rps28, Rps3a1, Rps5, Rps6ka2, Rps7, Rrp1b, Rs1, Rsrp1, Sap30l, Sesn1, Sft2d1, Sgk1, Siah1a, Slc25a25, Slc2a1, Snhg6, Snrpg, Snta1,
Spock2, Srsf5, Srst, Ssu72, Stard10, Stard7, Taok3, Tbc1d24, Tcp11, Tdg, Thra, Thy1, Timm44, Tle5, Tnfaip3, Tnfsf12, Tnpo1, Tpi1, Tpt1, Trafd1, Trp53inp2, Trpc1, Ubr4, Unc119, Uqcrc1,
Uqcrh, Usp33, Usp34, Utp3, Vax2, Vbp1, Vps37c, Vtn, Ybx1, Ybx3, Zc3h3, Zfp292, Zfp36l2, Zwint

Study: GSE8972
